Organism: Homo sapiens
Source: CM4AI KOLF21J CRISPRi Gene Perturbation Atlas, Harmonizome

Up-regulated genes (203):
ZNF420, DNAI2, SINHCAF, TF, SELENOK, OR2AG2, TMEM276-ZFTRAF1, PBOV1, RASL11A, SETSIP, ARHGAP27, PPP1R3A, ACSM4, FGR, ZNF799, TMEM191B, YARS2, COX6A2, PCDH20, PRSS38, MOCOS, OR6J1, TEX48, LRTM3, NLRP5,
APOL3, KCNK15, PSD2, SCN3A, ERP27, PRRT1B, NUP62CL, OR51B5, ZCCHC7, IL18R1, PLEKHG7, TMPRSS13, CTSZ, CCL5, PROP1, TNFSF15, MS4A12, KLK2, MACROH2A2, TMEM9B, TPTE, TIMP1, LDB2, OTOP3, NLRP4,
UGT2B17, C17orf113, ZIC4, CTAGE9, CAMP, RASGRF2, TXNDC8, ANKRD34A, ANGEL2, MPPE1, HMGCS2, BRDT, CASQ2, NPAS4, SMIM22, TAS2R50, TBX5, C6orf62, YBX3, TNFRSF19, MYH2, CATSPERH, PLEK, HSPD1, CCR8,
CERS2, TPSB2, LHX9, C1orf141, CPLX4, ADGRA1, PCDHGB3, GHRH, TDRD10, CD28, USP32, NHLRC1, CCN4, RBMXL3, GSTM5, CIMAP1D, ITIH2, ATP2B2, TRIM55, HS3ST6, PLXNB3, RERGL, SUN1, MCM3, SLC38A3,
PECAM1, AMDHD2, EIF4E, APOBEC1, HIC1, PLB1, B4GALNT1, SIGLEC7, BANF2, RS1, OR6F1, RPL13A, MEIG1, MYOZ1, HTR4, RTL5, AIRE, VWA5B2, RRAGA, P2RX6, TEX35, KLHL1, LCE6A, ALOXE3, SHOX2,
AMER2, KCNC1, CYLC1, GPR55, SLC39A7, TM4SF1, GPR143, LRP11, HLA-DQA1, MUC16, SOWAHA, RARS2, USP11, IRAG2, CDC20B, TMEM225, OR11A1, ETV3L, CD3E, TRAPPC3L, ZNF41, PCDHA3, ATP5ME, DNAH8, ERICH4,
PHF24, OR1A1, SPINK13, NPB, IKZF4, APOBEC3A, RAX, FBLN7, NMBR, LILRA6, EDN2, OR52E4, SLC6A18, CPA4, CD69, UBE2K, ANGPTL3, MECP2, MMP12, MIF, GPR160, SELP, FAM237A, PIWIL1, TRIM15,
PCDHB10, GSTT4, TMEM217, PCYT1B, SLC16A12, PRPH, PYDC5, MOBP, USB1, NUDT18, TAS2R10, BRIX1, DEFB109B, XAB2, SHISA8, ADH1A, MYO1A, FAM81B, OR52P1, WNT11, XG, ATOH1, CHRND, GP5, CLEC4D,
CTSW, FGF16, BTLA

Silenced gene: PGM2L1
